Organism: Homo sapiens
Source: Enrichr library LINCS L1000 Chem Pert
Set type: genes differentially expressed after treatment with a drug or compound
Resource: https://clue.io/

Up-regulated or higher (5):
GAGE3, LRRC17, IGF2BP3, SHB, LYN

Down-regulated or lower (11):
- AKR1C1 (aldo-keto reductase family 1 member C1)
- AKR1C2 (aldo-keto reductase family 1 member C2)
- ATP10A (ATPase phospholipid transporting 10A (putative))
- CSGALNACT1 (chondroitin sulfate N-acetylgalactosaminyltransferase 1)
- CYP1B1 (cytochrome P450 family 1 subfamily B member 1)
- GJA1 (gap junction protein alpha 1)
- MAL (mal, T cell differentiation protein (MAL blood group))
- MYLK (myosin light chain kinase)
- NFATC3 (nuclear factor of activated T cells 3)
- SELL (selectin L)
- TSPAN7 (tetraspanin 7)

Set: LJP009 A549 24H-BI-2536-0.04
